Organism: Homo sapiens
Source: Harmonizome dataset Tahoe Therapeutics Tahoe 100M Perturbation Atlas
Set type: drug perturbation
Association: gene-drug perturbation associations by differential expression of gene following drug perturbation
Measurement: gene expression by RNA-seq

Increased expression (100):
- LMO7 (LIM domain 7)
- FTL (ferritin light chain)
- LOC102724023 (glutamine amidotransferase class 1 domain containing 3B)
- PTMA (prothymosin alpha)
- SLC12A2 (solute carrier family 12 member 2)
- ITPKC (inositol-trisphosphate 3-kinase C)
- B2M (beta-2-microglobulin)
- TXNRD1 (thioredoxin reductase 1)
- PLAUR (plasminogen activator, urokinase receptor)
- TMC5 (transmembrane channel like 5)
- FTH1 (ferritin heavy chain 1)
- PTK2 (protein tyrosine kinase 2)
- ATP1B1 (ATPase Na+/K+ transporting subunit beta 1)
- EPS8 (EGFR pathway substrate 8, signaling adaptor)
- EZR (ezrin)
- TPT1 (tumor protein, translationally-controlled 1)
- GAPDH (glyceraldehyde-3-phosphate dehydrogenase)
- NSMCE2 (NSE2 SUMO ligase component of SMC5/6 complex)
- LYZ (lysozyme)
- PABPC1 (poly(A) binding protein cytoplasmic 1)
- B4GALT5 (beta-1,4-galactosyltransferase 5)
- GCLC (glutamate-cysteine ligase catalytic subunit)
- ST14 (ST14 transmembrane serine protease matriptase)
- STK24 (serine/threonine kinase 24)
- NECTIN2 (nectin cell adhesion molecule 2)
- RPS6 (ribosomal protein S6)
- CD2AP (CD2 associated protein)
- ELF3 (E74 like ETS transcription factor 3)
- DGKH (diacylglycerol kinase eta)
- ZMYND8 (zinc finger MYND-type containing 8)
- KRT18 (keratin 18)
- LDHA (lactate dehydrogenase A)
- RPS3 (ribosomal protein S3)
- ROCK2 (Rho associated coiled-coil containing protein kinase 2)
- PDZD8 (PDZ domain containing 8)
- FOXP1 (forkhead box P1)
- GCC2 (GRIP and coiled-coil domain containing 2)
- PATJ (PATJ crumbs cell polarity complex component)
- SMURF1 (SMAD specific E3 ubiquitin protein ligase 1)
- DNM2 (dynamin 2)
- SCD (stearoyl-CoA desaturase)
- TMEM45B (transmembrane protein 45B)
- FNBP4 (formin binding protein 4)
- SAMD12 (sterile alpha motif domain containing 12)
- MUC13 (mucin 13, cell surface associated)
- KRT20 (keratin 20)
- MBNL1 (muscleblind like splicing regulator 1)
- ERBIN (erbb2 interacting protein)
- NAMPT (nicotinamide phosphoribosyltransferase)
- JMJD1C (jumonji domain containing 1C)
- BPTF (bromodomain PHD finger transcription factor)
- TBL1XR1 (TBL1X/Y related 1)
- MKI67 (marker of proliferation Ki-67)
- ETV6 (ETS variant transcription factor 6)
- ID1 (inhibitor of DNA binding 1)
- PTPN12 (protein tyrosine phosphatase non-receptor type 12)
- SEPTIN9 (septin 9)
- S100A6 (S100 calcium binding protein A6)
- IQGAP1 (IQ motif containing GTPase activating protein 1)
- LRBA (LPS responsive beige-like anchor protein)
- CCSER1 (coiled-coil serine rich protein 1)
- ARHGEF12 (Rho guanine nucleotide exchange factor 12)
- RHPN2 (rhophilin Rho GTPase binding protein 2)
- RPS13 (ribosomal protein S13)
- ABCC3 (ATP binding cassette subfamily C member 3)
- FRY (FRY microtubule binding protein)
- NDRG1 (N-myc downstream regulated 1)
- KRT19 (keratin 19)
- NPEPPS (aminopeptidase puromycin sensitive)
- TAF15 (TATA-box binding protein associated factor 15)
- TJP1 (tight junction protein 1)
- PGK1 (phosphoglycerate kinase 1)
- TAX1BP1 (Tax1 binding protein 1)
- MAL2 (mal, T cell differentiation protein 2)
- KIAA0232 (KIAA0232)
- CLDN4 (claudin 4)
- CAMK2D (calcium/calmodulin dependent protein kinase II delta)
- KPNB1 (karyopherin subunit beta 1)
- TM4SF4 (transmembrane 4 L six family member 4)
- PDE4D (phosphodiesterase 4D)
- AKAP13 (A-kinase anchoring protein 13)
- SERPINA1 (serpin family A member 1)
- EPCAM (epithelial cell adhesion molecule)
- KLF3 (KLF transcription factor 3)
- ZBTB20 (zinc finger and BTB domain containing 20)
- WWC1 (WW and C2 domain containing 1)
- PIAS1 (protein inhibitor of activated STAT 1)
- NF1 (neurofibromin 1)
- PTPRF (protein tyrosine phosphatase receptor type F)
- MYO6 (myosin VI)
- YWHAB (tyrosine 3-monooxygenase/tryptophan 5-monooxygenase activation protein beta)
- CYP1B1 (cytochrome P450 family 1 subfamily B member 1)
- C6orf132 (chromosome 6 open reading frame 132)
- ANXA4 (annexin A4)
- CEACAM1 (CEA cell adhesion molecule 1)
- BCAS1 (brain enriched myelin associated protein 1)
- PTPRK (protein tyrosine phosphatase receptor type K)
- MYH14 (myosin heavy chain 14)
- MACC1 (MET transcriptional regulator MACC1)
- ARL5B (ARF like GTPase 5B)

Decreased expression (100):
- HSP90B1 (heat shock protein 90 beta family member 1)
- HSPA5 (heat shock protein family A (Hsp70) member 5)
- ADARB1 (adenosine deaminase RNA specific B1)
- INTS6 (integrator complex subunit 6)
- SMAD3 (SMAD family member 3)
- ZSWIM6 (zinc finger SWIM-type containing 6)
- HNRNPA2B1 (heterogeneous nuclear ribonucleoprotein A2/B1)
- LAMA4 (laminin subunit alpha 4)
- AHNAK (AHNAK nucleoprotein)
- FNDC3B (fibronectin type III domain containing 3B)
- CYP3A5 (cytochrome P450 family 3 subfamily A member 5)
- EXT1 (exostosin glycosyltransferase 1)
- VCL (vinculin)
- ABTB2 (ankyrin repeat and BTB domain containing 2)
- SLC2A1 (solute carrier family 2 member 1)
- PDIA4 (protein disulfide isomerase family A member 4)
- MCL1 (MCL1 apoptosis regulator, BCL2 family member)
- GMDS (GDP-mannose 4,6-dehydratase)
- DNAJC3 (DnaJ heat shock protein family (Hsp40) member C3)
- AGR2 (anterior gradient 2, protein disulphide isomerase family member)
- TUFT1 (tuftelin 1)
- PRELID2 (PRELI domain containing 2)
- CEMIP2 (cell migration inducing hyaluronidase 2)
- HERPUD1 (homocysteine inducible ER protein with ubiquitin like domain 1)
- PRR5L (proline rich 5 like)
- ATP2A2 (ATPase sarcoplasmic/endoplasmic reticulum Ca2+ transporting 2)
- SDCBP (syndecan binding protein)
- SERTAD2 (SERTA domain containing 2)
- IFRD1 (interferon related developmental regulator 1)
- CTBP2 (C-terminal binding protein 2)
- TSC22D2 (TSC22 domain family member 2)
- GBE1 (1,4-alpha-glucan branching enzyme 1)
- NABP1 (nucleic acid binding protein 1)
- LARP1B (La ribonucleoprotein 1B)
- ASNS (asparagine synthetase (glutamine-hydrolyzing))
- CAPN8 (calpain 8)
- MORF4L2 (mortality factor 4 like 2)
- RTN3 (reticulon 3)
- FBXO32 (F-box protein 32)
- ERRFI1 (ERBB receptor feedback inhibitor 1)
- RPL23 (ribosomal protein L23)
- NUFIP2 (nuclear FMR1 interacting protein 2)
- SPTAN1 (spectrin alpha, non-erythrocytic 1)
- SLC9A1 (solute carrier family 9 member A1)
- CD55 (CD55 molecule (Cromer blood group))
- P4HB (prolyl 4-hydroxylase subunit beta)
- PRKCA (protein kinase C alpha)
- APLP2 (amyloid beta precursor like protein 2)
- SEL1L (SEL1L adaptor subunit of SYVN1 ubiquitin ligase)
- DDIT3 (DNA damage inducible transcript 3)
- RYBP (RING1 and YY1 binding protein)
- HSPH1 (heat shock protein family H (Hsp110) member 1)
- CCNYL1 (cyclin Y like 1)
- PPP1R10 (protein phosphatase 1 regulatory subunit 10)
- HMGB1 (high mobility group box 1)
- POF1B (POF1B actin binding protein)
- HSD17B2 (hydroxysteroid 17-beta dehydrogenase 2)
- HSD17B12 (hydroxysteroid 17-beta dehydrogenase 12)
- DCBLD2 (discoidin, CUB and LCCL domain containing 2)
- EZH2 (enhancer of zeste 2 polycomb repressive complex 2 subunit)
- HOMER1 (homer scaffold protein 1)
- KDM3A (lysine demethylase 3A)
- PLEC (plectin)
- NFAT5 (nuclear factor of activated T cells 5)
- SAMD4A (sterile alpha motif domain containing 4A)
- ARHGAP26 (Rho GTPase activating protein 26)
- LNX2 (ligand of numb-protein X 2)
- RASEF (RAS and EF-hand domain containing)
- IARS1 (isoleucyl-tRNA synthetase 1)
- SLC38A2 (solute carrier family 38 member 2)
- GLS2 (glutaminase 2)
- SHB (SH2 domain containing adaptor protein B)
- HBP1 (HMG-box transcription factor 1)
- SKI (SKI proto-oncogene)
- CANX (calnexin)
- HM13 (histocompatibility minor 13)
- SEMA4A (semaphorin 4A)
- USP9X (ubiquitin specific peptidase 9 X-linked)
- CATSPERB (catsper channel auxiliary subunit beta)
- SEC24D (SEC24 homolog D, COPII component)
- FLNA (filamin A)
- IRS2 (insulin receptor substrate 2)
- RPL4 (ribosomal protein L4)
- STK17A (serine/threonine kinase 17a)
- TMEM65 (transmembrane protein 65)
- ERN1 (endoplasmic reticulum to nucleus signaling 1)
- SEC61A1 (SEC61 translocon subunit alpha 1)
- ADD1 (adducin 1)
- TXNDC11 (thioredoxin domain containing 11)
- ARIH1 (ariadne RBR E3 ubiquitin protein ligase 1)
- TFRC (transferrin receptor)
- ATP1B3 (ATPase Na+/K+ transporting subunit beta 3)
- TLE4 (TLE family member 4, transcriptional corepressor)
- BTBD9 (BTB domain containing 9)
- MCTP1 (multiple C2 and transmembrane domain containing 1)
- KRT8 (keratin 8)
- RCOR1 (REST corepressor 1)
- EPAS1 (endothelial PAS domain protein 1)
- HYOU1 (hypoxia up-regulated 1)
- PPP6R3 (protein phosphatase 6 regulatory subunit 3)

Set: Perindopril (erbumine)_HT-29
Perindopril (erbumine) perturbation in HT-29 cell line (Tahoe Therapeutics)
